Gene list: COMMD3-BMI1 KD human GSE7578 sample 129
Species: Homo sapiens
Database: Enrichr library Gene Perturbations from GEO
Study: GSE7578
Set type: genes differentially expressed after knockdown, knockout, mutation or overexpression of the named gene
Resource: http://www.ncbi.nlm.nih.gov/geo/

Up-regulated or higher (351):
ACTG1, ACTN1, ACTN4, ACVR1, ADAM10, ADGRE1, ADGRE5, ALG6, ALG8, AMIGO2, ANGPTL2, ANLN, ANO6, APLP2, APP, ARL6IP1, ARL6IP5, ATP13A1, ATP1A1, ATP1B1, ATP1B3, ATP2A2, ATP6AP1, AXL, BCAP31,
BFAR, BSG, C3, CALR, CALU, CANT1, CANX, CAPN2, CAV1, CCDC47, CCL2, CCN1, CCN2, CD164, CD44, CD47, CD59, CD81, CD99, CDH2, CERS2, CKAP4, CKS2, CLDN11, CLPTM1L,
CLSTN1, COCH, COL1A1, COL1A2, COL3A1, COL4A1, COL4A2, COL5A1, COL5A2, COL6A2, COL6A3, COLGALT1, CRELD2, CRIM1, CTDNEP1, CTHRC1, CTSA, CTSC, CTSL, CXCL1, CXCL8, CYP1B1, DAG1, DBN1, DCBLD2,
DDOST, DDX39A, DERL2, DHCR24, DHCR7, DHRS3, DNAJB11, DPAGT1, DSG2, EBPL, EDIL3, EFEMP1, EIF4G1, ELOVL5, EMP1, EMP3, EPDR1, EPHB2, ERO1A, ERP29, EXT2, EZR, F2R, F2RL1, F3,
FADS1, FAP, FAT1, FBN1, FKBP9, FLNA, FLNB, FN1, FSTL1, FUCA2, GALNT14, GALNT2, GALNT7, GANAB, GAS5, GBA1LP, GINM1, GJA1, GLB1, GLG1, GLIPR1, GNS, GOLT1B, GPHRA, GPHRB,
HACD3, HAPLN1, HEG1, HEXB, HLA-A, HLA-B, HNRNPA3, HSP90B1, HSPA5, HTRA1, HYOU1, ICAM1, IFNGR1, IFNGR2, IGF2R, IGFBP3, IGFBP7, IL13RA2, IL7R, INHBA, INSIG1, IQGAP1, ITGA5, ITGAV, ITM2B,
KDELR1, KDELR2, KHDC4, KRT18, KTN1, LAMC1, LAMP1, LAPTM4A, LAPTM4B, LBR, LCLAT1, LDLR, LGALS3BP, LGMN, LOC100507625, LOC285628, LOC399491, LOX, LOXL1, LRRC17, LRRC8A, LTBP1, M6PR, MALAT1, MAN2A1,
MAT2A, MCAM, MCM7, MEST, MET, MFAP2, MGAT2, MGP, MICA, MINPP1, MIR21, MLEC, MRPL3, MSMO1, MSN, MT-CO1, MT-CO2, MT-CO3, MT-ND3, MT2A, MYADM, MYH9, NBPF10, NBPF11, NBPF14,
NBPF15, NDUFB9, NETO2, NFE2L1, NFE2L3, NFKBIA, NFKBIZ, NOMO2, NOTCH2, NPTN, NSUN5, NT5E, OS9, P3H1, P4HA2, P4HB, PABPC3, PANX1, PCDHB5, PCYOX1, PDGFC, PDIA3, PDIA5, PDIA6, PGRMC1,
PILRB, PKD1P1, PLAT, PLAU, PLOD1, PLOD2, PLP2, PLPP2, PLXNB2, PNPT1, PODXL, PPIB, PPT1, PRC1, PRDX4, PRKCSH, PSAP, PTDSS1, PTGFRN, PTPRO, PTTG1IP, PXDN, QARS, RCN1, RCN2,
RDH11, RND3, RNF139, RNF44, RPN1, RPN2, RTN3, RTN4, S100A16, SAT1, SDC1, SDC4, SDF4, SEC61A1, SELENOS, SEMA3C, SEMA4B, SERINC1, SERPINE1, SERPINE2, SERPINH1, SIGMAR1, SLC1A5, SLC29A1, SLC2A6,
SLC35B2, SLC35F2, SLC38A1, SLC38A2, SLC39A14, SLC43A3, SLC52A2, SLC5A6, SLC71A1, SLC9A6, SLCO2A1, SNHG1, SPARC, SPCS1, SPPL2A, SQLE, SREBF1, SRPX, SSR1, SSR2, STEAP1, STT3A, SURF4, SV2A, SYPL1,
TAP1, TENM2, TFPI2, TFRC, TGFB2, TGFBI, THBS1, TIMP2, TIMP3, TM4SF1, TM9SF2, TMBIM6, TMED10, TMED9, TMEM109, TMEM123, TMEM138, TMEM147, TMEM165, TMEM181, TMEM185B, TMEM248, TMEM33, TMEM45A, TMEM87A,
TMEM97, TMSB10, TMX1, TMX2, TNC, TNFRSF12A, TPBG, TPM1, TPST1, TSPAN13, TXNDC5, TYW1, UGCG, ULBP2, UNC50, UXS1, VCAN, VCL, VLDLR, VOPP1, WASH3P, YIPF5, ZDHHC7, ZMPSTE24, ZRANB2,
ZYX

Down-regulated or lower (249):
NDUFA13, UBB, NONO, HMGN4, RPS14P3, PCBP1, RPL35A, GAGE8, COX8A, IFITM1, SNRPD2, CCT6A, RPL12, DDX1, MAPRE1, MIF, PSMC6, HADHB, BMI1, RPLP2, CAP1, RPL26, NDUFS3, LAMTOR5, IFITM3,
RPL19, SLC25A21, RPS9, MAGEA6, RPS4X, MRFAP1, COX5B, ATP5MC3, NSA2, H3P6, NARS1, RPL36, PSMB3, NDUFS2, GAGE5, CHCHD2, DEK, NDUFS6, NDUFAB1, MAGEA3, COX6B1, UQCR10, OAZ1, DAZAP2, RPL7A,
H4C3, RPL24, MXRA5, RPL3, MAPK6, RPS3A, PPA1, TRMT112, DYNLT1, RARS1, RPL34, GAS1, TUBB, SNHG6, RPS29, RSL24D1, ZNG1A, SNRPD3, RPL23A, SLC25A5, RPL11, HSP90AB1, NNMT, BEX3, UBL5,
RPL6, CSDE1, RGS2, UBC, ATP5PD, RPL30, RNASEK, AP2M1, ATP5F1A, RPSA, EIF2A, RPS5, MORF4, ID3, RPL31, TMA7, GNG10, PSMB4, RPS19, PRPF8, NDN, EIF4B, FAU, PFN1, RAB10,
PCNA, EGR1, RPL13, ZNHIT1, ISCU, NACA, RPS20, CAPNS1, EIF3E, UQCRH, ERH, PSMB1, PTMAP5, SRP14, UQCRFS1, NEDD8, KRT10, GPX3, RPLP0P6, GAGE12C, RPL13A, IER2, COX7C, ARPC1A, RPS12,
RPL7, IFI16, PSMB6, HSPE1, UBA52, HNRNPA1P10, RPL4, RPL17, EEF2, ANP32A, ATP6V1A, DPM1, YWHAB, TMSB4X, BZW1, H3-3B, KARS1, ARF4, SEM1, XRCC6, ATP5PB, MRPL32, PSMC1, CYC1, CHRNA9,
GMFB, RPLP1, C1QBP, NAMPT, NRAS, MRFAP1L1, RPS13, RPL27, DTX3L, RPL13AP6, HINT1, RPLP0, SLC25A6, PSMA4, SKP1, TPT1, RPL29, C12orf57, NDUFA1, GABARAPL2, PRDX5, RAP1B, RPL18AP3, RPS16, FTL,
PSMC5, NDUFB5, OST4, PGAM1, CHURC1, RPL15, EIF3CL, COXFA4, UQCRQ, HMGN1, ISG15, GPX4, PARK7, SHISA3, EEF1B2, PDCD10, UQCRB, RPS21, SRP9, NDUFS5, ID1, IDH1, PFN2, RPL28, ATP5MC2,
LSM7, CDC26, ATP5MG, RPL22, CFL1, ANXA2, ATP5MJ, EIF3K, TMEM258, LMNB1, RPS3, LDHB, TOMM7, RPL36A, ATP5PF, TUBA1A, BANF1, PPP1CC, ALDOA, TAX1BP1, TMEM167A, EIF4G2, RPS2, LOC728825, IFI27,
PLS3, GSTP1, SMNDC1, RPL36AL, EIF3H, IFITM2, CCT4, ARMCX2, RPL8, RPS6, ATP5F1B, PET100, AKR1B1, PFDN5, ATP5PO, RPL23, YWHAE, NACA4P, RPL18, COX6C, GABARAP, RPS11, RPS8, EEF1G
